Organism: Homo sapiens
Source: Harmonizome dataset Tahoe Therapeutics Tahoe 100M Perturbation Atlas
Set type: drug perturbation
Association: gene-drug perturbation associations by differential expression of gene following drug perturbation
Measurement: gene expression by RNA-seq

Increased expression (100):
MT2A, FN1, HSP90AA1, SERPINA3, POTEF, IGFBP3, FNDC3B, MSN, FRMD4A, HDAC9, CD59, PTPN12, MELTF, AKAP12, ANGPTL4, RPS3, MT1X, GRID2, RPS12, ASPH, RUNX1, GBE1, VMP1, FLNA, CTNNB1,
TPM3, EIF4G1, FLNB, FHIT, YBX3, HSP90AB1, IL1RAPL1, OSBPL10, NOTCH2, SFPQ, SERPINE2, FRMD5, TAGLN2, NFE2L1, DPY19L1, IFI44L, B2M, SMG1, RAD51B, MACROD2, RANGAP1, CENPF, MCL1, PTK2, BRD4,
FMNL2, RPL23, KTN1, PPFIBP1, PCBP2, CBX3, RPL37A, SON, AMOTL1, NDRG1, S100A9, RPS21, ZC3HAV1, ITGA2, ABL2, DCBLD2, RPL3, ATP5F1E, SET, DDX5, MACF1, ZNF114, CALD1, IMMP2L, MAGI2,
PRRC2C, ZFYVE16, SAMD9, SEC61G, TM9SF4, FAM219A, ACTN1, PLEKHA4, NSUN6, RNF144A, SNX6, RPL35A, ZNRF1, ZNF462, HNRNPA1, HNRNPM, SLC2A1, S100A13, RPL36A, FBXL17, GALNT2, RASAL2, CSNK1A1, EIF4G2, RCOR1

Decreased expression (100):
- GAPDH (glyceraldehyde-3-phosphate dehydrogenase)
- LSAMP (limbic system associated membrane protein)
- HSPA5 (heat shock protein family A (Hsp70) member 5)
- HSP90B1 (heat shock protein 90 beta family member 1)
- VIM (vimentin)
- NRG3 (neuregulin 3)
- ST13 (ST13 Hsp70 interacting protein)
- FMN1 (formin 1)
- PABPC1 (poly(A) binding protein cytoplasmic 1)
- PMEL (premelanosome protein)
- NLGN1 (neuroligin 1)
- CCND1 (cyclin D1)
- CANX (calnexin)
- VDAC1 (voltage dependent anion channel 1)
- KDM3A (lysine demethylase 3A)
- FTL (ferritin light chain)
- CXCL8 (C-X-C motif chemokine ligand 8)
- TAX1BP1 (Tax1 binding protein 1)
- SQSTM1 (sequestosome 1)
- EIF1 (eukaryotic translation initiation factor 1)
- PPFIA1 (PPFI scaffold protein A1)
- RPL38 (ribosomal protein L38)
- PTMA (prothymosin alpha)
- IER3 (immediate early response 3)
- TBL1XR1 (TBL1X/Y related 1)
- CA8 (carbonic anhydrase 8 (inactive))
- MORF4L2 (mortality factor 4 like 2)
- MXI1 (MAX interactor 1, dimerization protein)
- ANXA2 (annexin A2)
- NAMPT (nicotinamide phosphoribosyltransferase)
- DLG1 (discs large MAGUK scaffold protein 1)
- MAP4 (microtubule associated protein 4)
- GOLGA4 (golgin A4)
- ZMYND8 (zinc finger MYND-type containing 8)
- TPTEP2-CSNK1E (TPTEP2-CSNK1E readthrough)
- SPARC (secreted protein acidic and cysteine rich)
- UBC (ubiquitin C)
- NAP1L1 (nucleosome assembly protein 1 like 1)
- ACTG1 (actin gamma 1)
- NAV2 (neuron navigator 2)
- MARCHF1 (membrane associated ring-CH-type finger 1)
- UBE2E2 (ubiquitin conjugating enzyme E2 E2)
- GNB4 (G protein subunit beta 4)
- MSI2 (musashi RNA binding protein 2)
- RPS23 (ribosomal protein S23)
- CCDC47 (coiled-coil domain containing 47)
- ARF1 (ARF GTPase 1)
- RSL1D1 (ribosomal L1 domain containing 1)
- ARL6IP1 (ARL6 interacting reticulophagy regulator 1)
- KDM5B (lysine demethylase 5B)
- MAP1LC3B (microtubule associated protein 1 light chain 3 beta)
- ARID4B (AT-rich interaction domain 4B)
- CDH13 (cadherin 13)
- FBXL2 (F-box and leucine rich repeat protein 2)
- CDK13 (cyclin dependent kinase 13)
- DMXL1 (Dmx like 1)
- BCAS3 (BCAS3 microtubule associated cell migration factor)
- EPS8 (EGFR pathway substrate 8, signaling adaptor)
- BRWD3 (bromodomain and WD repeat domain containing 3)
- DEK (DEK proto-oncogene)
- ANLN (anillin, actin binding protein)
- RBMS3 (RNA binding motif single stranded interacting protein 3)
- EMP1 (epithelial membrane protein 1)
- RRBP1 (ribosome binding protein 1)
- RYBP (RING1 and YY1 binding protein)
- RPS24 (ribosomal protein S24)
- RAB7A (RAB7A, member RAS oncogene family)
- SFTPA2 (surfactant protein A2)
- NAP1L4 (nucleosome assembly protein 1 like 4)
- S100A10 (S100 calcium binding protein A10)
- PSMB7 (proteasome 20S subunit beta 7)
- WDFY1 (WD repeat and FYVE domain containing 1)
- RHOBTB3 (Rho related BTB domain containing 3)
- RAB1A (RAB1A, member RAS oncogene family)
- FYN (FYN proto-oncogene, Src family tyrosine kinase)
- ANKRD11 (ankyrin repeat domain 11)
- HELZ (helicase with zinc finger)
- FUS (FUS DNA/RNA binding protein)
- COPB2 (coat protein complex I subunit beta 2)
- ACBD6 (acyl-CoA binding domain containing 6)
- WDR45B (WD repeat domain 45B)
- ZKSCAN1 (zinc finger with KRAB and SCAN domains 1)
- LITAF (lipopolysaccharide induced TNF factor)
- HDAC8 (histone deacetylase 8)
- HLA-B (major histocompatibility complex, class I, B)
- HSPA9 (heat shock protein family A (Hsp70) member 9)
- UBE2O (ubiquitin conjugating enzyme E2 O)
- TAS2R14 (taste 2 receptor member 14)
- RALY (RALY heterogeneous nuclear ribonucleoprotein)
- ANKHD1 (ankyrin repeat and KH domain containing 1)
- SPAG9 (sperm associated antigen 9)
- THOC2 (THO complex subunit 2)
- GPHN (gephyrin)
- LRCH3 (leucine rich repeats and calponin homology domain containing 3)
- TBCA (tubulin folding cofactor A)
- NDFIP1 (Nedd4 family interacting protein 1)
- CALU (calumenin)
- RPL11 (ribosomal protein L11)
- SEC31A (SEC31 homolog A, COPII component)
- KAZN (kazrin, periplakin interacting protein)

Gene list: Almonertinib (hydrochloride)_SK-MEL-2
Almonertinib (hydrochloride) perturbation in SK-MEL-2 cell line (Tahoe Therapeutics)
